Gene set: CD209
Species: Homo sapiens
Database: Harmonizome dataset LINCS L1000 CMAP CRISPR Knockout Consensus Signatures
Description: CD209 molecule. This gene encodes a transmembrane receptor and is often referred to as DC-SIGN because of its expression on the surface of dendritic cells and macrophages. The encoded protein is involved in the innate immune system and recognizes numerous evolutionarily divergent pathogens ranging from parasites to viruses with a large impact on public health. The protein is organized into three distinct domains: an N-terminal transmembrane domain, a tandem-repeat neck domain and C-type lectin carbohydrate recognition domain. The extracellular region consisting of the C-type lectin and neck domains has a dual function as a pathogen recognition receptor and a cell adhesion receptor by binding carbohydrate ligands on the surface of microbes and endogenous cells. The neck region is important for homo-oligomerization which allows the receptor to bind multivalent ligands with high avidity. Variations in the number of 23 amino acid repeats in the neck domain of this protein are rare but have a significant impact on ligand binding ability. This gene is closely related in terms of both sequence and function to a neighboring gene (GeneID 10332; often referred to as L-SIGN). DC-SIGN and L-SIGN differ in their ligand-binding properties and distribution. Alternative splicing results in multiple variants.[provided by RefSeq, Feb 2009] (NCBI Entrez Gene Database, 30835)
Link: https://ncbi.nlm.nih.gov/gene/30835
Set type: gene perturbation
Association: gene-gene associations by differential expression of gene A following perturbation of gene B
Measurement: gene expression by L1000 assay

Increased expression (249):
MAGEA3, HMGCS1, DHCR24, SPRED2, HS2ST1, DNAJA3, KRT7, SLC5A6, HCRT, SOX9, PROM1, MAGEA12, VTCN1, GPD1L, FASN, PIEZO1, CX3CL1, TGM2, CHN1, SSBP2, TNS1, SLC24A3, MSMO1, SLCO4A1, SQLE,
PPL, ALDOC, COPS7A, CHKB, OBSL1, NIBAN1, IDH2, BCAT2, KANK2, LTBP2, PTGS2, PLXNB2, SYNM, ARNT2, TTC3, FADS1, KCNN4, RPS4Y1, H1-0, NMU, CFB, ZNF395, DHCR7, INPP5A, EIF3B,
SNX13, AQP3, PRAME, FABP4, KRT18, ADO, SVIL, TSPYL5, MAT2A, SEC14L1, TBC1D16, AGRN, TGFBI, RIPK4, CYP1B1, CHST2, GANAB, PRKD3, PMP22, KIF18B, ALDH1A3, RAPSN, ODC1, NXN, PCGF2,
CRTC3, KCNK3, PAFAH1B1, NKX3-1, TFAP2C, ARID1A, ENO2, CD40, HBB, CBS, OS9, MMP7, PDE2A, ALCAM, VCAM1, PLA2G4A, RAB13, CXCL1, LSS, GATA2, UAP1, SPPL2B, NR2F1, RNPS1, GNAS,
MEIS2, RAB21, STXBP2, PDE4B, MN1, FDPS, SORL1, MLF2, ARG2, ZBTB18, PHF20, SLC6A8, ALOX5, EMILIN1, NFIB, PRKCA, LAMA5, S100A8, PDLIM4, CDC7, PHF10, ACSL3, ABCB6, ZCCHC14, CDC42BPB,
CRIP2, TMEM158, ATAD2, CCDC47, SFTPB, IGSF3, DPYD, ZBTB16, KCNS3, SSX2IP, IDI1, ADARB1, CHRDL1, PAPSS1, PKP4, KIF20A, NPHP4, CXCL6, NF2, COL18A1, GLB1, COBLL1, SLC25A1, GTPBP1, INTS1,
PLCB1, CARMIL1, ZFP36L2, TMPRSS4, IQCE, SPHK1, KAZN, ELN, DCP2, LOXL1, C1R, CRISPLD2, CBX6, ZNF217, HYOU1, LMNB1, ADIPOR2, DVL3, FAAP100, SC5D, SLC7A8, FABP6, UNC13B, TUBG1, SNX10,
ADAMTS1, PRKCZ, EHBP1L1, RERE, DVL1, TEX2, TES, CD74, COL6A2, G6PD, GABRE, ADCY3, MAP3K4, COL6A1, MOK, FERMT2, ABCC4, CENPB, TRIB2, SMARCA4, SEC24C, USP7, GNA11, TGFB1, CDR2L,
ETV5, OXCT1, CPE, MRTFB, SMTN, IRAK3, DKC1, ATG4B, NOTCH3, SOCS1, WWC1, STUB1, NDST1, FLNA, ST6GAL1, SDC4, EMP2, POLD2, PFKM, BMI1, TRIP10, TRIP13, ITGAV, ACVR1B, MOGS,
HPCAL1, NACC2, SRPRA, ID1, GSTM2, CPSF1, FOXA1, CCNF, ATG9A, LRP5, MIOS, AKAP8L, CXCL5, EPHX1, KLHDC2, ZNF266, AZGP1, TPSAB1, TLN1, SAXO6, APBB2, INSIG2, PPP1R3C, KCNH2

Decreased expression (250):
FIS1, CHAC1, F2RL1, XIC, IFI27, AOC1, PLA2G2A, AKR1B10, TIMM22, TFF3, SCGB2A1, FABP5, THBS1, CXCL8, HOPX, ATP8B1, KRT20, SPINK1, KLF6, ALDH1A1, ISG15, TXN, TSPAN1, FCGBP, FAIM,
IKBKE, MARCKS, LY96, NMRK1, NPIPB3, MEG3, CKS2, SFRP4, IFI6, SPINK4, ZNF160, CLCA1, ABCA8, KLF4, LXN, HTR2B, HSPB1, TOR1A, WDR7, EGR3, WASHC4, IFITM1, MUC2, UCHL1, DDIT3,
LGALS4, CA12, MS4A12, S100A10, IFI44L, ADM, ASS1, ZNF721, TEX10, ADH5, ANXA1, SPINK2, RGS4, MVP, HSPB8, KRT1, LEFTY1, VNN1, DAPK1, SLC2A5, PIN1, SCD5, C1orf54, TTC39A, S100P,
MAFB, ERAP2, CCN2, GPX1, MGST3, PYCARD, PITX3, CDH1, CREB3L1, HSBP1, S100A11, MAP1LC3B, ZNF611, NRCAM, ACTA1, CAPN3, ZG16, PADI2, SEMA6A, TBCA, ABCG2, SH3BGR, MAFF, RPS27L, MYOF,
HAL, CLEC2B, CEACAM7, PRR11, ATP5MF, SLC4A4, ATP5MJ, TMEM176B, STK10, TMEM176A, BMP4, EVI2A, PDGFD, SCGB2A2, NAV3, TMEM14A, TUBB2A, TLR4, FBXO11, PAMR1, OPHN1, SLC7A11, PFDN4, PTPRD, OAS1,
IGF2BP3, LPXN, ECM1, COL1A2, ZBTB20, LRRC17, OPTN, GPA33, PNMA2, SLN, TNNC1, BANK1, RABAC1, ATP8A1, FKBP11, ADGRE1, EPB41L3, TRIM22, FBN2, PTPRN2, ATF3, JAM3, UPP1, PLP1, COX7A2,
IFIT1, GTF2H3, BTNL8, HAUS2, LPAR1, UQCR11, INSM1, CNIH4, CD52, ITGAM, LRRN3, CWH43, SMPDL3A, HPGD, FBXW12, PERP, AHCYL2, RELB, SALL1, TMEM47, GCNT3, VPS35, MIR22HG, THBS4, CYP3A5,
EDF1, CLCA4, DDX60, WASL, SEL1L3, AQP8, GLIPR1, ZIC1, ACTC1, STMN2, AGTR1, CEMIP, CNTN1, OSTF1, NDUFB2, SERPINB2, IRF6, TNFSF4, ENPP1, SULT1B1, ACAA2, SCGB1D2, PCK1, SULT1C2, NOX1,
CIAO2B, MAP7, CALB1, SRPX2, PLOD2, CDO1, ANKRD11, ARMCX2, MRPS33, MBOAT7, RASGRP1, MYOZ2, BCAS1, PEG3, NANOG, PLS3, MEF2C, MBL2, PSG5, RFTN1, COX4I1, SPP1, NXPE4, CPM, TOX,
USH1C, IFRD1, LRRC31, MPPED2, EIF1, ABCA1, ASPA, CLDND1, UGT2B17, SSR3, GASK1B, HTATIP2, ZNF277, MARCHF3, LYN, ARPC3, KCNK12, BDH2, DIP2A, COX5B, WARS1, SLC35G2, ENDOD1, ITM2C, CXCL14
